Organism: Homo sapiens
Source: Harmonizome dataset LINCS L1000 CMAP Chemical Perturbation Consensus Signatures
Set type: small molecule perturbation
Association: gene-small molecule associations by differential expression of gene following small molecule perturbation
Measurement: gene expression by L1000 assay

Increased expression (219):
GNA11, MAPK8IP3, ESF1, S100A6, DUSP6, ETV5, NTS, SLC20A1, FOXI1, FAM131A, CHST2, CACNG5, BMERB1, ANKMY1, CUL9, JUN, CPPED1, PDE9A, ZIC1, HNRNPA3, ZNF768, RIMS1, CORO2A, STUB1, MAGEF1,
TNFRSF25, STAG2, MOGS, PXDC1, SMURF1, SETBP1, AQP6, ABCC3, CXCL5, KAZN, DEXI, GMCL1, ABCC2, PXN, B4GALT6, DVL1, ST3GAL1, DUSP4, NAA15, CXCL8, CNKSR1, LGALS14, CLCF1, STAT5A, CCL21,
STX6, TLE2, DNASE1, ELK3, CAPN15, NNMT, LRP6, TFPI2, RALGDS, NRN1, TEC, LIF, ANXA4, SLC35E1, CALCA, PLPP2, MFHAS1, LMNA, SLC38A7, PDZD7, OR2F1, KRAS, MAPRE3, SPRY1, EDC4,
RBM8A, STK17A, AVL9, LAPTM4B, NT5M, EFHD2, ETV1, CENPB, LRP5L, KLF13, COL6A1, CACNA1G, MPG, NFAT5, PDLIM2, CST1, OPA1, CLDN5, SLC2A6, KIF3B, IL27RA, DLGAP4, RBL2, GPKOW, VEGFD,
BCL3, TFPI, RHOT2, SMC3, PPIF, CEACAM3, ADAM9, FOXA2, LEPR, TLE1, CSNK1G2, ARID1A, ELOVL6, ATP6V0A4, GNG11, SLC6A20, HIP1, APOA4, PHC2, GRM1, WSCD2, GNAT1, GSTZ1, ELAC2, G0S2,
REV3L, ZC3H12A, KISS1, CUEDC1, GABRA6, NCR3, GRAMD4, DUS2, NAV2, DYNC1LI2, TM4SF20, CHRM4, PRDM5, TPM1, SLC29A2, NFIC, GRAP2, LSM5, APPBP2, PROM1, SIPA1, CCR6, TRAF4, TRIM44, IDH3B,
SEPTIN9, MECP2, OTOF, SF3A3, EMID1, WSB1, SEMA3A, CAMKK2, YES1, TNFRSF10B, METRN, SFTPB, FHOD1, GIMAP6, SKI, CTSZ, PCDHGA3, TRAF3IP2, PSEN2, SLC67A1, ZNF148, CCND3, OBP2A, TTC9, ITGA4,
EPS15, ZBTB7A, LPAR2, CLEC3B, TMEM231, VPS37B, DMBT1, GSTT1, COBL, RAD23A, GRTP1, FOSL1, ATP11B, TMEM120B, NEUROD1, NMT1, SIX2, MATN1, KDM6B, UPP1, CLSTN3, CSNK1E, CUL7, BAIAP2L2, TACR1,
CHST12, EXTL1, NFATC1, PNPLA3, OSBPL3, GNG12, DPM3, SLC1A6, ZBTB16, HOMER3, KRT81, ITPR3, KCNJ9, C4BPA, HYAL1, S100A3, AHR, NCOA3, CLASRP

Decreased expression (233):
ZNF16, CDCA4, RBM6, PTMA, QRICH1, CARD8, PTGES3, DONSON, NR2C2, ORC1, GID8, VAPB, KIF18A, RAD51, SEC61A2, HNRNPC, SKA1, SRP14, UNC119B, ATAD2, ZFP64, FAF1, RNF130, SAE1, GLRX5,
KIF23, ZBTB39, ALDH7A1, GTF2A1, HMGN1, NDC1, ASMT, PARP16, ZNF304, AP4S1, CACNA2D3, TMPO, IQGAP1, MKI67, MAGEA10, QDPR, VIPR2, POLR3B, SPCS1, SP140L, EIF5A2, BORA, BLNK, HBS1L, BNIP1,
SMAD9, SHCBP1, CYP21A2, KIF15, ALDH3B2, ZNF552, CENPA, ERO1B, WDR41, PARP6, RADX, MAT2B, HSD17B4, PBX3, NHEJ1, GPRASP3, RFC1, OIP5, PRDX6, CDC6, BLM, PPP6C, ORC3, SERF2, HPSE,
HJURP, ANO3, CALM3, SCTR, MMP11, POLR3F, E2F8, TMEM38B, SLC25A23, SBNO1, GDI2, CEP55, GGH, AUNIP, FAF2, ARK2N, KITLG, YIPF1, OAZ1, GREB1L, UBAP2, CACNA1D, MRPL44, PLP1, ASB7,
PTENP1, MGAT1, KLF8, SH3GLB1, DOLPP1, NCAPG, KLHL9, ZSCAN5A, NCAPD2, DNAJA1, MRPS18C, ISCU, NT5C3A, OXSM, ZNF384, SLC25A3, TBC1D2B, THBS1, DGKE, MANBA, NPC2, VPS33A, TTC1, FERMT1, CCT8,
GLE1, TMEM164, VPS26C, DCXR, SSR4, ZNF215, MAGEA4, SSX7, GNRHR, UFD1, PLEK, ZSCAN12, TCEAL2, TMA7, SMARCC1, ZSCAN9, ZNF473, SLC8B1, PCNT, PIGP, ZFPL1, CRKL, WDR76, TAF12, SPC25,
RYR2, RNF139, RHOA, RBMXL2, TNNI3, HLA-DRA, DICER1, ZNF134, GDAP2, GRM2, CYP20A1, RUNDC3B, NFYB, ARNT, TPX2, RBM5, NT5DC2, DCLRE1B, P2RX2, TDP1, CENPO, MOGAT2, NUDT2, RPL14, PCLO,
STOM, SNX10, ZNF106, INHA, POLA1, RPUSD2, LANCL2, FANCC, MTUS2, TCP1, NXF2, KNTC1, CRADD, LRRC1, GFUS, MARS1, APLP1, GPI, ALAD, TRNAU1AP, ATG13, RAD52, NCOA4, RPS14P3, SMU1,
PLK4, TOMM22, UTP6, DIDO1, RPL15, RNF10, PRKAR2A, PTCRA, MCM10, P2RY1, STX7, ZC3H14, UBE2NL, SLC31A2, JADE3, HSPA4, ATP5PD, PDZD8, ATF6, CSDC2, DYRK4, IKZF5, CTLA4, SCAMP2, CDK2AP2,
WNT4, ATP6V1E1, SAP30L, MRPL36, ZBTB40, EIF4EBP2, SNRPF, APBB2

Gene list: BRD-K92736140
